# ANKRD39

Organism: Homo sapiens
Source: CM4AI KOLF21J CRISPRi Gene Perturbation Atlas, Harmonizome

Up-regulated genes (220):
ABCC12, ACKR3, ACSM3, ACTL10, ACTR5, ADGRF5, ADGRG7, ADIRF, ADRB1, AGXT, ALDH3A1, ALOX5AP, AMBP, APBB1IP, APOBR, APOL6, ARHGEF7, ARMH2, ASB5, ATP6V1B1, AVPR1B, BANF2, BARX2, BIRC3, C8B,
CA5A, CACNA1S, CARNS1, CCDC166, CCDC87, CCL27, CD300LF, CDK20, CDK7, CDKN2B, CELA2A, CELA3A, CLSTN1, CMPK2, CNTF, COPS8, CPA2, CPN2, CREB3L3, CSAG2, CXCR2, CXorf65, CYP2A7, DERPC, DES,
DNAH12, DNAI4, DYDC1, EMCN, EPPIN, EPX, ERVV-2, EXOC6, FAM167A, FAM228A, FCMR, FRMPD1, FUT3, FUT6, GATA2, GDI1, GIMAP8, GLT1D1, GLYAT, GOLGA8N, GP2, GPR75, GPR87, GPX6, GREB1L,
GSC2, GSTT4, H3C13, H4C15, HAL, HAPSTR1, HBE1, HHAT, HIC1, HMX3, HS2ST1, HSPA6, HTR4, ICE1, IL21R, IL5RA, ITGA3, KIAA2012, KIF19, KLHL6, KLRG2, KRTAP5-2, KRTAP5-9, LDB2, LEPROT,
LHX2, LHX5, LRRC39, MAEL, MAGEA12, MAGEH1, MAPKAP1, MAVS, MBD2, MBOAT4, MED21, MEOX1, METTL23, MIA, MINDY4B, MPZL2, MS4A13, MYH7B, MYO19, MYZAP, NANOS2, NFKB2, NWD1, NXF2, NXNL1,
OARD1, OC90, OR1L8, OR2A2, OR52E5, OR52N1, OR56A4, OR56B1, OR6J1, OSR2, OTUD6A, P2RY6, PAEP, PAIP1, PAX3, PAX6, PAX9, PCDH8, PCDHB7, PDK4, PIWIL3, PKDREJ, PNPLA5, PRG4, PRPSAP2,
PSORS1C1, PTDSS2, PVRIG, QDPR, R3HCC1L, RAB21, RGS21, RLIG1, RLN3, RNASE6, RNF183, RNF212, RORC, RSPH10B2, S100A5, SBSN, SCNN1B, SECTM1, SELPLG, SFTPB, SGCZ, SH3BP5L, SLC10A5, SLC24A1, SLC2A2,
SLC39A12, SLC43A2, SLC5A1, SLITRK4, SMYD1, SNX9, SOSTDC1, SPACA1, SPACA5, SPATA24, SPATA4, SPDYE11, SPINK7, SPINT3, SPOPL, SPRR2F, SSH3, SYNE3, TACSTD2, TAL1, TCP11, TFAP2A, TMEM100, TMEM212, TMEM86B,
TMSB15C, TPST1, TRIM3, TRIP4, TRPC5OS, TTLL3, TUBB8, UBE2U, USP26, VPS33A, WEE2, WNT9B, WWTR1, ZC3H12B, ZDHHC11, ZNF365, ZNF451, ZNF845, ZNHIT2, ZSWIM4
